# CNTFR

Organism: Homo sapiens
Source: Harmonizome dataset LINCS L1000 CMAP CRISPR Knockout Consensus Signatures
Set type: gene perturbation
Association: gene-gene associations by differential expression of gene A following perturbation of gene B
Measurement: gene expression by L1000 assay

ciliary neurotrophic factor receptor. This gene encodes a member of the type 1 cytokine receptor family. The encoded protein is the ligand-specific component of a tripartite receptor for ciliary neurotrophic factor, which plays a critical role in neuronal cell survival, differentiation and gene expression. Binding of ciliary neurotrophic factor to the encoded protein recruits the transmembrane components of the receptor, gp130 and leukemia inhibitory factor receptor, facilitating signal transduction. Single nucleotide polymorphisms in this gene may be associated with variations in muscle strength, as well as early onset of eating disorders. Alternatively spliced transcript variants have been observed for this gene. [provided by RefSeq, May 2011] (NCBI Entrez Gene Database, 1271)

Increased expression (250):
MGP, SLC5A6, DCXR, ANXA6, GLUL, S100A8, BIRC5, DLGAP5, OLFM4, PLN, PRMT1, RAD23B, RARRES1, MYO5C, CLU, SPARC, AGR2, GSTA4, CES1, FGFR3, KRT13, ADD3, LMNB1, CHEK2, LTF,
PLPBP, FASN, ALDH3A1, CENPX, MMP12, NR2F2, IGFBP2, CETN2, EFEMP1, BRCA1, HMGB3, FXYD6, NUCKS1, RHOB, IDE, HADHA, CST3, POLE2, GINS2, ALDH3A2, FIS1, DDHD2, ERLIN2, CCNF, COL1A2,
DHFR, PDIA3, CDC42, ITGAE, SDC2, CCNA2, SLC27A5, UBE2S, TMEM38B, HMGB1, SVIL, TAF15, NEK2, BGN, KIF20A, NR2F1, IFITM2, OIP5, ASH2L, DHRS3, RCN2, PTTG1, RPA3, PCP4, SLC27A2,
GTPBP8, RNF167, KRT19, PTGIS, LSM2, PBK, CSGALNACT1, ARL3, DUT, MAP7, GINS1, COQ2, IFITM1, DNTT, C7, NUP37, PPA2, CEP55, NCAPD3, KIF15, EPAS1, ABHD10, LRRC17, IDH2, ATRAID,
PBX1, COMMD8, MAD2L1, HMMR, TARP, SPARCL1, OLFM1, LEPR, TRIP13, SFTPB, THYN1, COL4A3, B3GNT1, TRMT5, CD302, FLOT2, CDC45, FKBP5, PTPRD, TMEM50B, ENC1, LTA4H, KIF1B, BUB1, NEBL,
MYH11, TARDBP, PLA2G2A, ZBTB18, SPINT2, MKKS, LSM6, COPS4, SCD, MAP2K6, KRT18, MCM6, NME4, HOPX, CD320, NRN1, STMN1, INSIG1, PLS3, DACH1, LGR5, S100A9, BMP4, SFTPD, B4GALT6,
FAM184A, SPTSSA, PSMB3, ERG28, H2AX, PSIP1, PSRC1, CLEC11A, PALLD, AKR7A2, DPYD, ACAT2, BCL11A, AGA, FAM107A, HPF1, NEIL3, ESD, CAPZB, CCNB1, ISOC2, TCIM, TSPAN6, NHERF1, C11orf71,
PGD, APOC2, PENK, ENO2, F12, C1R, NUSAP1, RAD51, TMEM14A, ACSL5, NDUFA3, CTSK, CACNA2D2, SCNN1A, SPAG5, DET1, CCNB2, FAR2, ATF1, MPO, SLC37A4, SLCO1B3, COMMD10, CNTNAP2, AKAP7,
MTHFD1, ACACA, CCDC47, TCEAL1, FAM171A1, BCLAF1, KRCC1, KIF11, METRN, ACAT1, TCF21, CDK1, HMGB2, PCYOX1L, EMP2, HNRNPA0, XPO7, LBR, ELP4, ASCL1, MS4A6A, RANBP1, TPX2, LDB2, GPD1L,
PREB, GALNT1, CPVL, CD2, ASF1B, PTCH1, ALCAM, KIF4A, TTC19, SORL1, SRSF1, ADK, JPT2, GPN3, ELOVL6, ACE2, SPC25, TCTN3, AMD1, LIPT1, FABP1, SULT1B1, SEC23A, NRGN, CDC42EP4

Decreased expression (249):
CHAC1, CA2, DNAJA3, CDKN1A, KRT14, HSPA1A, MX1, JCHAIN, HMOX1, FN1, PLAAT3, STC2, TGFBI, MVP, IER5, ZMAT3, TNFSF10, HERPUD1, G0S2, ZNF91, SCGB1D2, IFI6, SLC30A1, RUNX3, KRT17,
MGLL, IFIT3, DNAJB2, SSBP2, RELB, SLC38A1, ASNS, TUFT1, RASGRP3, IFI44L, TFPI2, ITGA3, CD40, SCGB2A2, AMIGO2, CEBPB, FABP4, CCNG2, HSPA6, ADO, MT1F, RRAGC, PDZK1IP1, TAP1, SLC38A2,
AHNAK2, DDX21, POU2AF1, IFIT1, IRF7, NIBAN1, SOX9, PLK2, DNAJC12, TNFRSF10B, KLK5, OXTR, MT1G, SGK1, MAN2A1, HSD17B2, TUBB2A, DUSP5, CTSA, SPINK1, NPC1, DDIT3, IFI27, BTG1, AKR1B1,
CXCL10, GADD45A, LAMB3, TIPARP, HSPA2, HCRT, INHBB, APOD, IRF9, LAMC2, BEX4, SERPINB2, SST, IRS2, CCR7, KRT23, CD55, MT1X, ISG15, COL15A1, MT1E, RTN4, ELF4, PEG10, AZGP1,
OSBPL10, RPS27L, RAB9A, CCDC86, LY96, MT1H, HLA-B, GREM1, DUSP10, ZNF43, POLDIP2, PIK3CA, RGCC, RTN2, MYC, PARP12, CRYAB, TXLNA, SLC7A11, PELI1, MS4A1, HLA-C, EPHA2, SNAI2, ATF3,
MT1HL1, MX2, IGF2R, RRAD, IPO13, SULT1C2, RND3, PPP1R15A, TNIP1, SLC2A1, ALDH7A1, BTG2, FGFR1, SHC1, ARMCX3, NRBF2, MAP1LC3B, NEU1, SCGB2A1, PLIN2, MYRF, SQSTM1, CLEC2B, ADM, TNFRSF17,
ABCG1, TPP1, ASS1, CD36, ARHGEF2, TUBA4A, MBNL2, MT2A, FADS3, EPB41L3, SOD2, INAVA, CA12, WARS1, SH3BGRL, NOTCH2NLA, RABGGTB, OAS1, SLC20A1, BIRC3, COL4A5, ADIPOQ, ATF4, PAEP, PLEKHM1,
FHL2, FTH1, GALC, GPR137B, SPON2, AMDHD2, MT1M, RSAD2, RBM47, GSDME, RFTN1, AMOTL2, SLC3A2, PXN, STX4, PRSS23, INHBE, NPIPB3, MCL1, SWAP70, CD79B, ITGA6, EGFL6, SERPINE1, GPRC5B,
TGFA, LHFPL2, DOCK9, PLXNC1, MITF, HLA-F, CRCT1, SOWAHC, STK10, TMEM140, TFF2, CADM1, GLRX, TNS3, FKBP11, H2AC6, OGFRL1, GCNT3, LEF1, RHOF, ZNF281, MET, PXDC1, ARNT2, TRIM22,
PPP2R3A, SH3GLB1, PKD1P1, TIMP1, KLF6, BICC1, RRAGD, TCL1A, ERBIN, ZNF117, ISG20, PPIF, OSBPL2, RNF128, PLAU, CXCL5, IGF1R, SCUBE2, PPP1R16B, ARHGEF7, PGRMC2, SERPINB5, JMJD1C, MXI1

Link: https://ncbi.nlm.nih.gov/gene/1271
